SOX2 (DataSet_03_244)
Homo sapiens, KnockTF

Method: differential expression after knockdown or knockout of a transcription factor or cofactor; direction is not given

Most changed genes, in the source's order (500):
APOA2 APOA1 GAL ALB TF AFP COL3A1 SPP1 AHSG DPPA5 SOX2 DPPA3 LEFTY1 APOB GDF3 ZFP42 SPINK1 BCAT1 TMEFF2 ZSCAN10 HOXB2 ZIC3 DUSP5 H19 IRX6
IFI27 VGF ISL1 PROCR UCA1 TTR SH2B3 FGB IFITM1 TMEM158 MT1X DNMT3B CD9 ACTA1 CGA FRAT2 SFRP2 A2M COL23A1 SPRY2 ASH2L HSPA1A COL7A1 GPR160 TKT
NFIB GPC3 APOM NANOS3 FOXO4 LEFTY2 PRPH IL23A TBC1D23 ARID5B NFIX PDZD4 CYCSP52 SEPHS1 CCND1 UTF1 COL5A2 PRDM14 CD70 TXNIP FGA IFITM3 CYP26A1 CD24 TERF1
IFITM2 EPHA1 MGST2 APOH CRABP1 KHDC1L MRS2 APP MT1G PTPRZ1 TRIB1 VTN DDX21 ZNF296 FNDC5 JARID2 NODAL HOXC8 FOS SOX17 TIMP4 IFI6 ETV4 MUM1 DNMT3L
SLC2A1 CD38 S100A6 HEY2 DPYSL3 DPPA4 SERPINA1 TPST2 FGG UCKL1 FGF19 TMT1A PLIN2 PODXL P3H2 CHST7 LITAF HAND1 UCHL1 DDIT4L SERPINE2 LRP4 SCNN1A LHFPL4 SERPIND1
RASL11B ITPK1 LMNB1 PITX1 LRFN5 JADE2 GABARAPL1 COX7A1 TMEM154 TET1 EEF1A2 PLAU PRAME ORM1 EPB41L4A-AS1 PIM1 CA4 IGF1 TNMD HAS3 ITLN2 IRS2 KCNK1 MAD2L2 NMRK2
MTTP RPL29 SLCO2A1 FXYD5 MEG3 TNFRSF12A C5 ITPR3 RSPO3 CLPX SRGAP1 MSX1 AP2M1 S100A11 FOXD1 SLC16A9 PGAM1 MT1H PDLIM1 HELLS PAWR SNORA12 TCEA1 SURF6 MYC
NSMAF ANXA3 SMAD7 NIP7 SHISA5 CRIP1 LOC388588 HACL1 VSNL1 CCND2 BAMBI PDGFRA TWIST1 USO1 A4GALT CBS IRAK1 ITIH2 RBM47 ORM2 SYT1 ZNF581 RPL34 ANGPTL4 NES
HPRT1 RHOBTB3 RPS2 NLRP2 FJX1 TRIM51 LOC388796 GADD45A NR5A2 DNAJB6 FLRT3 GSTA2 EGR1 CYP2S1 TAGLN2 TCP1 FXYD6 SNRPN SIRT1 ECHDC2 RHBDF1 TRIP6 ID2 IGF2BP2 MCL1
AGT RPRM MAP2K1 SERPINC1 TCEA3 MSTO1 LOC642852 CDX1 LRRN1 REXO2 HESX1 HPX TGFBI CRISPLD2 SLC1A3 RRAS2 RPL14 GLIPR2 ELOVL5 GJA1 EFNA1 PTH1R GAGE4 ARRB1 KCNF1
LGALS1 OLIG3 IGF2BP3 PHB2 MAL2 YBX3 PRDX3 DACT3 NEFM CCDC92 CNR1 CGB5 TNFSF9 ICAM3 TFRC STC2 DACT1 CHFR AP1S2 SDC2 RPS7 UGP2 FGF2 ACSF2 VASH2
NIBAN1 CLIP3 PHLDA1 QPCT LOC439949 CAMK2N1 TENM4 ARID3B TMEM51 PABPC1 GRAMD1A ANXA5 RRS1 SLC25A38 GAGE2B PDGFC TUBB4A PAK1 TLE1 VASH1 KRT19 S100A9 CST3 INA U2SURP
TM4SF4 SYNCRIP GSTA4 CGB8 BNIP3 PYGL GLIPR1L1 PHC1 APOC2 CDO1 GPR19 RENBP SLC2A14 CELSR3 ALDH1A3 RASIP1 CDK7 GSTO1 TRIM26 COMMD7 ZNF770 SQSTM1 PDCD2L CTDSPL CRYAB
TPCN2 RNF19A NEFH ZFHX3 DND1 GLRX3 TRIML2 TIMP1 FLJ43681 SH3PXD2A GAGE12G RPS9 SLC25A36 SNHG1 MRPS35 MYCN RFX1 SLC20A1 NEFL EIF2A SALL4 KANK4 NOCT GFPT2 FST
CCL2 FGD4 RHEB JUN SNX8 TOMM20 F2RL1 BMPR1A CCNA2 CHMP2B SLC39A5 SLC13A5 SHPK IMPA2 TM4SF1 SSTR1 SERTAD2 IL13RA1 LHFPL2 AMOT RBP1 GLI2 COMMD2 CHCHD3 SNORA70
CST1 DHX36 NARS1 FOXA1 ACAD11 CAPN1 KCNK12 IRF9 COL4A1 PRICKLE1 CCNC PFAS GYG1 RAB15 HNRNPA3 CHD1L GAGE12H GAGE5 TRIL RPS24 SNORD80 RPL26 LOC441455 LARP7 ARFGEF2
EIF4B SNX5 POU5F1 MSN XAGE2 EIF3F RPS15 LDB2 MMP24 DDX18 PRMT3 C1QBP MLEC ADSS2 IL27RA ALDOC ME1 NMD3 TMED5 GAGE12C KCNS1 SMOX GABRB3 PGAM4 FUT4
CKMT1A APOC3 PELO ENOPH1 PNCK GPI SAP30 AARS1 PROM1 DIMT1 EIF4E3 GLO1 ATAD1 HAPLN1 CHD7 LACTB2 USP44 NOLC1 ZNF467 RBPMS2 WNT3 RBMX SLC45A4 NIFK EPSTI1
PAGE4 SAT1 HES5 SEMA6A ZMYND8 TMEM237 LGALS7B SIX4 WDR12 MT1A SCRN1 CCNA1 MAP4K2 TBX2 SIPA1L2 EEF1G LRRC47 PSMC4 PLPP2 IGFBP7 METAP1 SF3B4 SHISA2 HSD17B2 OSR1
NEU1 PCGF6 SNHG6 PRPS1 TMEM132A DPPA2 NUDT11 TFPI SNURF AEBP2 HPDL LAP3 CD2AP MRPL34 GMPR RRP12 ZCCHC9 CDH2 AMD1 RAD51AP1 DDT CLINT1 SLC4A7 CHST9 PITPNC1
